Organism: Homo sapiens
Source: Harmonizome dataset Tahoe Therapeutics Tahoe 100M Perturbation Atlas
Set type: drug perturbation
Association: gene-drug perturbation associations by differential expression of gene following drug perturbation
Measurement: gene expression by RNA-seq

Increased expression (100):
- IGFBP3 (insulin like growth factor binding protein 3)
- VIM (vimentin)
- CXCL8 (C-X-C motif chemokine ligand 8)
- FN1 (fibronectin 1)
- HSP90B1 (heat shock protein 90 beta family member 1)
- STC1 (stanniocalcin 1)
- MT2A (metallothionein 2A)
- SERPINE1 (serpin family E member 1)
- B2M (beta-2-microglobulin)
- ERRFI1 (ERBB receptor feedback inhibitor 1)
- TIMP3 (TIMP metallopeptidase inhibitor 3)
- IL6 (interleukin 6)
- CDH13 (cadherin 13)
- ENO1 (enolase 1)
- ITGA2 (integrin subunit alpha 2)
- POTEF (POTE ankyrin domain family member F)
- MYH9 (myosin heavy chain 9)
- F3 (coagulation factor III, tissue factor)
- ZC3HAV1 (zinc finger CCCH-type containing, antiviral 1)
- LDHA (lactate dehydrogenase A)
- AKAP12 (A-kinase anchoring protein 12)
- ZSWIM6 (zinc finger SWIM-type containing 6)
- MAP1B (microtubule associated protein 1B)
- EXT1 (exostosin glycosyltransferase 1)
- AGAP1 (ArfGAP with GTPase domain, ankyrin repeat and PH domain 1)
- SERPINE2 (serpin family E member 2)
- COL6A3 (collagen type VI alpha 3 chain)
- ADM (adrenomedullin)
- MAP4K4 (mitogen-activated protein kinase kinase kinase kinase 4)
- IGFBP7 (insulin like growth factor binding protein 7)
- HLA-A (major histocompatibility complex, class I, A)
- LRRFIP1 (LRR binding FLII interacting protein 1)
- PRSS23 (serine protease 23)
- TGFBI (transforming growth factor beta induced)
- VEGFA (vascular endothelial growth factor A)
- ECE1 (endothelin converting enzyme 1)
- PSD3 (pleckstrin and Sec7 domain containing 3)
- PLOD2 (procollagen-lysine,2-oxoglutarate 5-dioxygenase 2)
- FNDC3B (fibronectin type III domain containing 3B)
- LOX (lysyl oxidase)
- HYCC1 (hyccin PI4KA lipid kinase complex subunit 1)
- CD44 (CD44 molecule (IN blood group))
- COL5A1 (collagen type V alpha 1 chain)
- TNS3 (tensin 3)
- PCBP2 (poly(rC) binding protein 2)
- GOLGB1 (golgin B1)
- MACF1 (microtubule actin crosslinking factor 1)
- LOXL2 (lysyl oxidase like 2)
- CALR (calreticulin)
- VEGFC (vascular endothelial growth factor C)
- NR3C1 (nuclear receptor subfamily 3 group C member 1)
- CANX (calnexin)
- FTH1 (ferritin heavy chain 1)
- LIMS1 (LIM zinc finger domain containing 1)
- EGFR (epidermal growth factor receptor)
- JARID2 (jumonji and AT-rich interaction domain containing 2)
- INTS6 (integrator complex subunit 6)
- CDK6 (cyclin dependent kinase 6)
- TMEM158 (transmembrane protein 158)
- KYNU (kynureninase)
- HIPK2 (homeodomain interacting protein kinase 2)
- RND3 (Rho family GTPase 3)
- SAMD4A (sterile alpha motif domain containing 4A)
- MSN (moesin)
- HNRNPC (heterogeneous nuclear ribonucleoprotein C)
- AHNAK (AHNAK nucleoprotein)
- CRIM1 (cysteine rich transmembrane BMP regulator 1)
- SLC4A7 (solute carrier family 4 member 7)
- RAI14 (retinoic acid induced 14)
- PTGES2 (prostaglandin E synthase 2)
- GLIS3 (GLIS family zinc finger 3)
- PKM (pyruvate kinase M1/2)
- ANXA5 (annexin A5)
- SPTBN1 (spectrin beta, non-erythrocytic 1)
- ITPR1 (inositol 1,4,5-trisphosphate receptor type 1)
- BIRC3 (baculoviral IAP repeat containing 3)
- PDLIM5 (PDZ and LIM domain 5)
- MYLK (myosin light chain kinase)
- ATXN1 (ataxin 1)
- PHLDA1 (pleckstrin homology like domain family A member 1)
- KTN1 (kinectin 1)
- MCL1 (MCL1 apoptosis regulator, BCL2 family member)
- WNT5A (Wnt family member 5A)
- HMGA2 (high mobility group AT-hook 2)
- GLG1 (golgi glycoprotein 1)
- SOD2 (superoxide dismutase 2)
- COL6A1 (collagen type VI alpha 1 chain)
- TPM3 (tropomyosin 3)
- NRXN3 (neurexin 3)
- PDIA3 (protein disulfide isomerase family A member 3)
- PDIA4 (protein disulfide isomerase family A member 4)
- TRIO (trio Rho guanine nucleotide exchange factor)
- SEC31A (SEC31 homolog A, COPII component)
- HNRNPA2B1 (heterogeneous nuclear ribonucleoprotein A2/B1)
- CALM2 (calmodulin 2)
- PTK2 (protein tyrosine kinase 2)
- TPM2 (tropomyosin 2)
- ETS1 (ETS proto-oncogene 1, transcription factor)
- ITGA3 (integrin subunit alpha 3)
- SMG1 (SMG1 nonsense mediated mRNA decay associated PI3K related kinase)

Decreased expression (100):
- GAPDH (glyceraldehyde-3-phosphate dehydrogenase)
- HSPA5 (heat shock protein family A (Hsp70) member 5)
- FAM13A (family with sequence similarity 13 member A)
- SPARC (secreted protein acidic and cysteine rich)
- HSP90AA1 (heat shock protein 90 alpha family class A member 1)
- FTL (ferritin light chain)
- UBE2H (ubiquitin conjugating enzyme E2 H)
- COL1A2 (collagen type I alpha 2 chain)
- MARCHF6 (membrane associated ring-CH-type finger 6)
- H3-3B (H3.3 histone B)
- ZNF292 (zinc finger protein 292)
- NAMPT (nicotinamide phosphoribosyltransferase)
- POLR2A (RNA polymerase II subunit A)
- ZMYND8 (zinc finger MYND-type containing 8)
- PRELID2 (PRELI domain containing 2)
- WSB1 (WD repeat and SOCS box containing 1)
- ATP13A3 (ATPase 13A3)
- HIF1A (hypoxia inducible factor 1 subunit alpha)
- MMAB (metabolism of cobalamin associated B)
- KDM3A (lysine demethylase 3A)
- PDE10A (phosphodiesterase 10A)
- KMT2E (lysine methyltransferase 2E (inactive))
- PAN3 (poly(A) specific ribonuclease subunit PAN3)
- SSBP2 (single stranded DNA binding protein 2)
- RPS24 (ribosomal protein S24)
- RPS12 (ribosomal protein S12)
- PJA2 (praja ring finger ubiquitin ligase 2)
- ELF2 (E74 like ETS transcription factor 2)
- TENT5A (terminal nucleotidyltransferase 5A)
- SEC22A (SEC22 homolog A, vesicle trafficking protein)
- AUTS2 (activator of transcription and developmental regulator AUTS2)
- RPL35A (ribosomal protein L35a)
- TLK1 (tousled like kinase 1)
- RNF216 (ring finger protein 216)
- SLC16A1 (solute carrier family 16 member 1)
- AVL9 (AVL9 cell migration associated)
- HMGB2 (high mobility group box 2)
- PDPK1 (3-phosphoinositide dependent protein kinase 1)
- LUC7L2 (LUC7 like 2, pre-mRNA splicing factor)
- KCNMA1 (potassium calcium-activated channel subfamily M alpha 1)
- NRG1 (neuregulin 1)
- S100A9 (S100 calcium binding protein A9)
- TMEM41B (transmembrane protein 41B)
- PEG10 (paternally expressed 10)
- SLC6A6 (solute carrier family 6 member 6)
- DENND4C (DENN domain containing 4C)
- TPD52 (tumor protein D52)
- ZFC3H1 (zinc finger C3H1-type containing)
- NIPBL (NIPBL cohesin loading factor)
- RPL34 (ribosomal protein L34)
- MEF2A (myocyte enhancer factor 2A)
- PDE4D (phosphodiesterase 4D)
- ERO1A (endoplasmic reticulum oxidoreductase 1 alpha)
- RPL28 (ribosomal protein L28)
- RBM25 (RNA binding motif protein 25)
- IGFBP5 (insulin like growth factor binding protein 5)
- TNFRSF10B (TNF receptor superfamily member 10b)
- IFRD1 (interferon related developmental regulator 1)
- ARID4B (AT-rich interaction domain 4B)
- KDM5B (lysine demethylase 5B)
- RPL27A (ribosomal protein L27a)
- PHF21A (PHD finger protein 21A)
- RYK (receptor like tyrosine kinase)
- CCNI (cyclin I)
- TRA2A (transformer 2 alpha homolog)
- NOP58 (NOP58 ribonucleoprotein)
- AKAP9 (A-kinase anchoring protein 9)
- TPT1 (tumor protein, translationally-controlled 1)
- TANC1 (tetratricopeptide repeat, ankyrin repeat and coiled-coil containing 1)
- GPCPD1 (glycerophosphocholine phosphodiesterase 1)
- PAIP2 (poly(A) binding protein interacting protein 2)
- KANSL1 (KAT8 regulatory NSL complex subunit 1)
- OGA (O-GlcNAcase)
- FHIP1A (FHF complex subunit HOOK interacting protein 1A)
- TAB2 (TGF-beta activated kinase 1 (MAP3K7) binding protein 2)
- AKAP10 (A-kinase anchoring protein 10)
- GOLGA4 (golgin A4)
- MAPK8 (mitogen-activated protein kinase 8)
- LUC7L3 (LUC7 like 3 pre-mRNA splicing factor)
- EPS8 (EGFR pathway substrate 8, signaling adaptor)
- GPRC5A (G protein-coupled receptor class C group 5 member A)
- HIBADH (3-hydroxyisobutyrate dehydrogenase)
- UBR2 (ubiquitin protein ligase E3 component n-recognin 2)
- ABCA1 (ATP binding cassette subfamily A member 1)
- RPS5 (ribosomal protein S5)
- PHKB (phosphorylase kinase regulatory subunit beta)
- USP3 (ubiquitin specific peptidase 3)
- CTSD (cathepsin D)
- NDFIP1 (Nedd4 family interacting protein 1)
- RBM6 (RNA binding motif protein 6)
- GTF2B (general transcription factor IIB)
- RTN4 (reticulon 4)
- FUBP1 (far upstream element binding protein 1)
- ATP11B (ATPase phospholipid transporting 11B (putative))
- RPL19 (ribosomal protein L19)
- SERINC1 (serine incorporator 1)
- CCDC6 (coiled-coil domain containing 6)
- DYM (dymeclin)
- CAMTA1 (calmodulin binding transcription activator 1)
- RPS21 (ribosomal protein S21)

Gene set: NG25_SW 1088
NG25 perturbation in SW 1088 cell line (Tahoe Therapeutics)
